BRD-K16485616_mocetinostat_PC3_24_h_1.11_um
Homo sapiens, Harmonizome dataset LINCS L1000 CMAP Signatures of Differentially Expressed Genes for Small Molecules

Set type: small molecule perturbation
Association: gene-small molecule associations by differential expression of gene following small molecule perturbation
Measurement: gene expression by L1000 assay

Increased expression (105):
- 1060P11.3
- ACKR3 (atypical chemokine receptor 3)
- ACTA2 (actin alpha 2, smooth muscle)
- ADD3 (adducin 3)
- AKAP12 (A-kinase anchoring protein 12)
- ANXA5 (annexin A5)
- AREG (amphiregulin)
- ARF3 (ARF GTPase 3)
- ATP1B1 (ATPase Na+/K+ transporting subunit beta 1)
- BASP1 (brain abundant membrane attached signal protein 1)
- BHLHE40 (basic helix-loop-helix family member e40)
- CALD1 (caldesmon 1)
- CCDC92 (coiled-coil domain containing 92)
- CCL20 (C-C motif chemokine ligand 20)
- CD24 (CD24 molecule)
- CD93 (CD93 molecule)
- CDKN1A (cyclin dependent kinase inhibitor 1A)
- CHST15 (carbohydrate sulfotransferase 15)
- CNTNAP2 (contactin associated protein 2)
- CSRP1 (cysteine and glycine rich protein 1)
- CXCL8 (C-X-C motif chemokine ligand 8)
- CYP1A1 (cytochrome P450 family 1 subfamily A member 1)
- DACH1 (dachshund family transcription factor 1)
- DDIT4 (DNA damage inducible transcript 4)
- DKK3 (dickkopf Wnt signaling pathway inhibitor 3)
- DUSP1 (dual specificity phosphatase 1)
- DUSP6 (dual specificity phosphatase 6)
- EFNB2 (ephrin B2)
- ELK3 (ETS transcription factor ELK3)
- ELOVL5 (ELOVL fatty acid elongase 5)
- EPHB2 (EPH receptor B2)
- ETNK1 (ethanolamine kinase 1)
- FABP1 (fatty acid binding protein 1)
- FHL1 (four and a half LIM domains 1)
- FOLR1 (folate receptor alpha)
- FOS (Fos proto-oncogene, AP-1 transcription factor subunit)
- G0S2 (G0/G1 switch 2)
- GALNT6 (polypeptide N-acetylgalactosaminyltransferase 6)
- GLIPR1 (GLI pathogenesis related 1)
- GSTM3 (glutathione S-transferase mu 3)
- HEBP1 (heme binding protein 1)
- HLTF (helicase like transcription factor)
- HMOX1 (heme oxygenase 1)
- HPCAL1 (hippocalcin like 1)
- IER3 (immediate early response 3)
- IFI27 (interferon alpha inducible protein 27)
- IFI6 (interferon alpha inducible protein 6)
- IL1A (interleukin 1 alpha)
- IL1B (interleukin 1 beta)
- IL1RN (interleukin 1 receptor antagonist)
- INHBA (inhibin subunit beta A)
- ITPR1 (inositol 1,4,5-trisphosphate receptor type 1)
- KIAA0040 (KIAA0040)
- KRT18 (keratin 18)
- KRT8 (keratin 8)
- LGR5 (leucine rich repeat containing G protein-coupled receptor 5)
- LYN (LYN proto-oncogene, Src family tyrosine kinase)
- MCAM (melanoma cell adhesion molecule)
- ME1 (malic enzyme 1)
- MEG3 (maternally expressed 3)
- MIR22HG (MIR22 host gene)
- MMD (monocyte to macrophage differentiation associated)
- MMP3 (matrix metallopeptidase 3)
- MXRA7 (matrix remodeling associated 7)
- MYC (MYC proto-oncogene, bHLH transcription factor)
- MYO1B (myosin IB)
- OLFM4 (olfactomedin 4)
- PALLD (palladin, cytoskeletal associated protein)
- PELI2 (pellino E3 ubiquitin protein ligase family member 2)
- PFKFB3 (6-phosphofructo-2-kinase/fructose-2,6-biphosphatase 3)
- PHLDA1 (pleckstrin homology like domain family A member 1)
- PI3 (peptidase inhibitor 3)
- PKP2 (plakophilin 2)
- PLEKHA5 (pleckstrin homology domain containing A5)
- PLIN2 (perilipin 2)
- PMEPA1 (prostate transmembrane protein, androgen induced 1)
- PPBP (pro-platelet basic protein)
- PRKAR2B (protein kinase cAMP-dependent type II regulatory subunit beta)
- RAB31 (RAB31, member RAS oncogene family)
- RBP1 (retinol binding protein 1)
- RFK (riboflavin kinase)
- RHOBTB3 (Rho related BTB domain containing 3)
- RPS6KA1 (ribosomal protein S6 kinase A1)
- RRAD (RRAD, Ras related glycolysis inhibitor and calcium channel regulator)
- SDC2 (syndecan 2)
- SERPINB1 (serpin family B member 1)
- SERPINB2 (serpin family B member 2)
- SLC26A2 (solute carrier family 26 member 2)
- SPEN (spen family transcriptional repressor)
- STMN2 (stathmin 2)
- STOM (stomatin)
- SYT1 (synaptotagmin 1)
- TAGLN (transgelin)
- TCFL5 (transcription factor like 5)
- TGFA (transforming growth factor alpha)
- THBS1 (thrombospondin 1)
- TKT (transketolase)
- TMSB15A (thymosin beta 15A)
- TRIM2 (tripartite motif containing 2)
- TSPAN13 (tetraspanin 13)
- TSPAN7 (tetraspanin 7)
- TUBA1A (tubulin alpha 1a)
- UCP2 (uncoupling protein 2)
- VNN1 (vanin 1)
- WDR7 (WD repeat domain 7)

Decreased expression (53):
HEATR1, PPIC, SCRG1, USP1, CHI3L1, SUV39H1, DNAJC9, FOXG1, PCLAF, TRIP6, CXCL9, PCNA, GNA11, KAT6B, EPHA3, MLC1, SPARC, NUP62, CBR3, CXCL12, NMI, TBC1D9B, TOP2A, CKS2, LYZ,
DST, PRTN3, UNG, PTGDS, JCHAIN, ELF5, HOXA10, PMM2, HPGD, EPN2, CCNB2, COPS7A, COL3A1, SHCBP1, SNRPA1, NIBAN1, COL1A2, TLCD3A, JADE2, RARRES1, DCN, MOXD1, DKK1, CXCL14, MYCBP,
ADI1, LTF, PSME2
